Organism: Homo sapiens
Source: Harmonizome dataset Tahoe Therapeutics Tahoe 100M Perturbation Atlas
Set type: drug perturbation
Association: gene-drug perturbation associations by differential expression of gene following drug perturbation
Measurement: gene expression by RNA-seq

Increased expression (100):
- HSP90B1 (heat shock protein 90 beta family member 1)
- MUC6 (mucin 6, oligomeric mucus/gel-forming (gene/pseudogene))
- P4HB (prolyl 4-hydroxylase subunit beta)
- RPL3 (ribosomal protein L3)
- LOC112694756 (uncharaterized LOC112694756)
- SLC2A1 (solute carrier family 2 member 1)
- MYH9 (myosin heavy chain 9)
- EEF2 (eukaryotic translation elongation factor 2)
- VEGFA (vascular endothelial growth factor A)
- ABHD2 (abhydrolase domain containing 2, acylglycerol lipase)
- GRIN2B (glutamate ionotropic receptor NMDA type subunit 2B)
- PDLIM5 (PDZ and LIM domain 5)
- MYH14 (myosin heavy chain 14)
- SRRM2 (serine/arginine repetitive matrix 2)
- PICALM (phosphatidylinositol binding clathrin assembly protein)
- PHLDA1 (pleckstrin homology like domain family A member 1)
- MUC5AC (mucin 5AC, oligomeric mucus/gel-forming)
- VCL (vinculin)
- KRT19 (keratin 19)
- RCOR1 (REST corepressor 1)
- PDIA4 (protein disulfide isomerase family A member 4)
- HERPUD1 (homocysteine inducible ER protein with ubiquitin like domain 1)
- MUC5B (mucin 5B, oligomeric mucus/gel-forming)
- DNM2 (dynamin 2)
- HYOU1 (hypoxia up-regulated 1)
- B4GALNT3 (beta-1,4-N-acetyl-galactosaminyltransferase 3)
- JUP (junction plakoglobin)
- COPA (coat protein complex I subunit alpha)
- LIPH (lipase H)
- MYO1E (myosin IE)
- ARIH1 (ariadne RBR E3 ubiquitin protein ligase 1)
- PDIA6 (protein disulfide isomerase family A member 6)
- POTEF (POTE ankyrin domain family member F)
- ESYT2 (extended synaptotagmin 2)
- SLK (STE20 like kinase)
- LAMA4 (laminin subunit alpha 4)
- DIAPH1 (diaphanous related formin 1)
- PIAS2 (protein inhibitor of activated STAT 2)
- SF3A1 (splicing factor 3a subunit 1)
- LENG8 (leukocyte receptor cluster member 8)
- RAB6A (RAB6A, member RAS oncogene family)
- EGR1 (early growth response 1)
- RBCK1 (RANBP2-type and C3HC4-type zinc finger containing 1)
- AP1G1 (adaptor related protein complex 1 subunit gamma 1)
- BRD2 (bromodomain containing 2)
- ITPRID2 (ITPR interacting domain containing 2)
- PPARD (peroxisome proliferator activated receptor delta)
- ENO2 (enolase 2)
- TOM1L2 (target of myb1 like 2 membrane trafficking protein)
- GLS2 (glutaminase 2)
- SEMA3B (semaphorin 3B)
- UBA6 (ubiquitin like modifier activating enzyme 6)
- RNPS1 (RNA binding protein with serine rich domain 1)
- ACIN1 (apoptotic chromatin condensation inducer 1)
- CALR (calreticulin)
- CD47 (CD47 molecule)
- SEPTIN9 (septin 9)
- CLDN7 (claudin 7)
- HERC3 (HECT and RLD domain containing E3 ubiquitin protein ligase 3)
- RPL4 (ribosomal protein L4)
- NOSTRIN (nitric oxide synthase trafficking)
- MBD6 (methyl-CpG binding domain protein 6)
- ERRFI1 (ERBB receptor feedback inhibitor 1)
- BCL9L (BCL9 like)
- UBA5 (ubiquitin like modifier activating enzyme 5)
- AGRN (agrin)
- ATP2A2 (ATPase sarcoplasmic/endoplasmic reticulum Ca2+ transporting 2)
- TMF1 (TATA element modulatory factor 1)
- WDR59 (WD repeat domain 59)
- DPY19L1 (dpy-19 like C-mannosyltransferase 1)
- DNAJC15 (DnaJ heat shock protein family (Hsp40) member C15)
- AP1AR (adaptor related protein complex 1 associated regulatory protein)
- CATSPERB (catsper channel auxiliary subunit beta)
- TM9SF4 (transmembrane 9 superfamily member 4)
- LYSMD3 (LysM domain containing 3)
- FUT3 (fucosyltransferase 3 (Lewis blood group))
- SETD5 (SET domain containing 5)
- FLNB (filamin B)
- NCOR2 (nuclear receptor corepressor 2)
- PMM2 (phosphomannomutase 2)
- ELF3 (E74 like ETS transcription factor 3)
- PIAS1 (protein inhibitor of activated STAT 1)
- KSR1 (kinase suppressor of ras 1)
- BAIAP2L1 (BAR/IMD domain containing adaptor protein 2 like 1)
- HILPDA (hypoxia inducible lipid droplet associated)
- STX18 (syntaxin 18)
- MICAL2 (microtubule associated monooxygenase, calponin and LIM domain containing 2)
- GATAD2A (GATA zinc finger domain containing 2A)
- CNOT6L (CCR4-NOT transcription complex subunit 6 like)
- MLEC (malectin)
- SNX9 (sorting nexin 9)
- VMP1 (vacuole membrane protein 1)
- SEC23A (SEC23 homolog A, COPII component)
- TJP3 (tight junction protein 3)
- PDK3 (pyruvate dehydrogenase kinase 3)
- GPR39 (G protein-coupled receptor 39)
- PKP2 (plakophilin 2)
- CALB1 (calbindin 1)
- ANXA3 (annexin A3)
- YTHDC1 (YTH N6-methyladenosine RNA binding protein C1)

Decreased expression (100):
GAPDH PTMA SLC12A2 ATP1B1 TPT1 HSP90AA1 NPSR1 RPS6 AHNAK MDM2 RPLP1 HSPD1 RPL34 GPRC5A TMSB10 CEMIP RPS8 TNFRSF10B RPS24 SCD RPLP0 LDHA RPL35A RPL26 PRELID2
HNRNPA2B1 KLF5 RPS19 SLC7A11 HSPA5 NDRG1 ANXA2 FAT1 RPL12 PGK1 ALCAM EIF1 B2M EPCAM AGAP1 CD44 ARL6IP1 RPL9 HSD17B12 FTL RPL30 YWHAZ S100A10 ENO1 FHIT
DDX5 GPHN S100A6 RPLP2 SMYD3 KIF5B RPL32 AGR2 ONECUT3 RPL11 RPS21 RPL37A ITPR2 EREG TXNRD1 RPL19 RPS23 RPS3 RPL36 NFIA CADPS IMMP2L RPL23 BTBD9 ACTG1
SERINC5 RPS27A EZR TRIO INSIG1 NAP1L1 FOXP1 TFRC HNRNPK RPL27A YWHAE ANK3 SLCO1B3 BTG1 PCDHB16 MYO1D CALM1 CCSER1 HMGB1 ARHGAP32 JMJD1C RAB1A RPL31 TRIM2 LMNA

Gene list: Vortioxetine_LS 180
Vortioxetine perturbation in LS 180 cell line (Tahoe Therapeutics)
